Organism: Homo sapiens
Source: Harmonizome dataset Tahoe Therapeutics Tahoe 100M Perturbation Atlas
Set type: drug perturbation
Association: gene-drug perturbation associations by differential expression of gene following drug perturbation
Measurement: gene expression by RNA-seq

Increased expression (100):
ABCA1, AKAP12, NAMPT, GOLGA4, GPRC5A, KDM2A, HIF1A, DSCAM, SMAD3, RBM39, PELI1, RARB, TFPI, DLG1, VMP1, OGA, RICTOR, FAM13A, CTNND1, PCBP2, USP34, KMT2C, AKAP9, RB1CC1, FAM107B,
SIK3, COG5, FNDC3B, TRIO, ITCH, UBA6, PIK3C2A, SBF2, NEDD4L, KDM3A, SEC24A, NPC1, EPS8, HIVEP2, ADD3, B4GALT5, TBC1D8, SERPINB1, FHIP1A, CHD1, ZCCHC7, FRMD5, STRN3, ANKRD17, UBR5,
ETNK1, COPA, UBE2H, EXOC6B, SRP54, ELL2, MON2, FAM3C, ESCO1, AHR, SEC23A, HELZ, FBXL13, NCOA7, NGLY1, MBNL2, TMTC2, YME1L1, RPS6KA3, FBXO32, P4HA1, PRELID2, NBAS, SKAP2, SPAG9,
PDK3, ARHGEF12, RAB8B, MMAB, MARCHF6, RAB1A, EEA1, RNF145, AP3S1, RERE, SUCO, RASA2, SCFD1, RAPGEF2, PARP8, NAV2, PTPRR, PTBP2, HDAC9, FOXO3, ARHGAP5, PPP2R2A, SETD5, ADAMTS14, WAC

Decreased expression (100):
FN1 VIM GAPDH TMSB10 CDH13 CAMK1D PDE4D LOX HMGA2 NRG1 ITPR1 TFPI2 DPYD MTSS1 SERPINE2 TIMP1 GLCCI1 CD44 AGAP1 ANTXR2 FTL NDRG1 SDK1 MAML3 RPLP1
PTMA PITPNC1 CXCL8 S100A6 AHNAK APBB2 CLMP MEF2A ASPH NHS ITGA2 LRRFIP1 TPT1 PSD3 RPL35A MSRB3 MAGI2 RPS6 MARCKS FBN1 GLIS3 PKM SAMD9 PTGS2 STC1
ENO1 MACF1 RPS19 HMGA1 NAV1 RPS8 CDCP1 S100A10 HSP90AA1 IFI44L IFI6 RPL34 CUX1 HSPA5 TMSB4X PHLDA1 PARP14 IL1B HIPK2 TIMP3 BMERB1 FTH1 SEPTIN9 SYT1 RPL36
LOC102724023 P4HB PRRX1 RPLP2 ARL4C RPL37A RPS12 KCNMA1 RNF213 PRG2 PRSS23 TMTC1 SP100 LRMDA RPL31 OXR1 IGFBP3 EGR1 PRKCA GNB1 COL7A1 RPS25 CA12 ANKRD28 BMPR2

Set: Bexarotene_NCI-H1792
Bexarotene perturbation in NCI-H1792 cell line (Tahoe Therapeutics)
